Gene list: Benzylpenicillin
Species: Homo sapiens
Database: Enrichr library LINCS L1000 Chem Pert Consensus Sigs
Set type: genes differentially expressed after treatment with a drug or compound
Resource: https://maayanlab.cloud/sigcom-lincs/#/Download

Up-regulated or higher (247):
POLR3G, SLC4A4, YME1L1, POSTN, TNKS2, PLXDC1, RND3, ACSL3, SETBP1, SQLE, PDLIM4, RHOB, HLA-DQA1, AASDHPPT, NAMPT, ADAM12, METTL1, CD1B, SPRY2, NLRP2, INSM1, SERPINB2, SLC14A1, PALLD, LTF,
SCO2, TSPYL5, MRPS16, DSG1, RNH1, ANKRD10, ACADM, SHOX2, SDC1, ZIC1, TOMM70, CWH43, MREG, PDE4A, PRPS1, CD81, RASA1, NFIC, TMPRSS3, MEOX2, GJA1, ALDH1A2, GAP43, HTRA1, INHBA,
ABCE1, APOBEC3A, FABP5, COL5A1, SOX9, OLFML2B, PIP, RNASE6, OAT, SLC5A6, ARHGDIB, SLC25A32, HES1, LYPD3, CLU, PLCB1, EPHX2, NID2, TCTA, TMEM45A, CHST15, NUP160, CXCL9, ZEB1, YWHAH,
PHLDA2, RAD23B, SPRY1, TARP, NPM3, PGGHG, CRABP2, SPARCL1, KLF2, CTSD, FLG, B4GALT6, CLEC7A, TBC1D1, CA12, EXT1, FAR2, MCTP1, CYP1B1, APBB2, NR2F1, CTNND1, SLC39A6, ITGB1BP1, CCDC86,
PREB, TLR4, ID3, MCOLN1, IPO5, FOSL2, BGN, EREG, HNMT, CX3CR1, TAF15, SULF1, PRPF19, ENC1, FABP7, CDKN1B, ISOC2, PLAUR, E2F2, BASP1, LMNB1, AZGP1, YBX3, VSNL1, FJX1,
RGS4, SC5D, PRPF4, SPDEF, SPP1, ISCA1, EIF4G1, SOX11, DCK, ELOVL5, CRIP1, PEG10, S100A7, NDFIP1, NKX3-1, ELOVL4, EN1, DIPK1A, MYBPC1, MRPL12, CALML5, CUTC, MAFB, TBC1D9, RELB,
ASPN, MARCKS, SERPINB3, TEX30, TYMP, ROCK2, ITGAE, MSMB, THY1, EFNB2, TRIB2, CD1A, SCN3A, CHST2, EIF5A, COL1A2, TBX2, TGFB1I1, ARHGAP32, FGR, PROM1, NREP, DEPP1, GLUD1, DLD,
ACAT2, TRPS1, G0S2, TIMP4, NRP1, FCER1A, NDN, CD1E, LRRC15, GUCY1B1, PTEN, NAA15, ICAM2, SUCLA2, TUBB2A, EAPP, FGL2, DUSP2, PODXL, COL3A1, TACSTD2, ALDH3A2, KRT1, KLK2, KRT15,
DNMBP, SCGB2A2, POLR2L, COQ8A, GATA3, PSMD10, WASL, SLC47A1, PRMT1, FASN, KCTD12, TMEM158, NOTCH3, AKR7A2, DKK1, CDH3, CXCL13, SFN, KRT16, OXA1L, PRKAR2B, KRT14, CST6, SMPDL3A, SCD,
RTN1, COL4A3, PBX3, LAMA4, VCAM1, CHI3L2, EMP1, KLF10, CLCA2, PTX3, IL1RN, GABRP, NRIP3, NEFH, CD9, CD58, CNTNAP2, HNRNPH2, AMD1, GPD2, PKIA, ZSCAN18

Down-regulated or lower (247):
CACNA2D2, CITED2, MT2A, SERPINA3, KRT20, SYBU, SERPINE1, SULT1A1, GDE1, STX3, GPR161, MECOM, HOMER1, SLC25A38, SLC26A2, MATN2, SMARCA2, ITPR3, APOD, VSIG4, ABHD4, SETD5, HIP1R, NPTX2, FADS3,
ZMYND8, IFITM1, FGFR1, PIK3IP1, PLIN2, IL6ST, MPO, PHLDA3, CDC20, CREB3L2, DRAM1, MKNK2, CAV1, NEDD9, SQOR, ITM2C, ZMAT3, PRG2, GDF15, CYFIP2, SPRR3, EPX, PKP2, LEFTY1, DKK3,
KIF14, LSM5, EPCAM, CLC, GAB2, FABP1, ADGRG2, ANKS1A, AKR1C3, RPS27L, SPINK1, RPS6KA2, TSPAN13, IL17RB, DNAJA3, COL14A1, ABCC5, GLS2, CRYAB, SERPINE2, PTGIS, FOSB, PLLP, CPB1, TAX1BP1,
BTG1, UGT2B17, PHF10, MT1G, IPO13, CTTN, OLFM4, MT1HL1, SORL1, STXBP2, PCNA, SLC7A5, NCAM1, MT1X, NUPR1, PTGDS, SOX10, HBB, MX1, ANXA5, ALDH1A1, RAB17, GMDS, AGR2, NCALD,
RNF128, KLRB1, CCL20, CCNB1, SLC39A8, GPR143, CXCL3, HDC, FEZ1, IL6R, ERAP2, AQP1, GGH, DEFA5, S100P, FGFR2, CXCL2, GPR171, CD55, MAOA, MYH11, WIF1, RRAD, STAP2, ELANE,
BLNK, PAIP2B, GSN, HSD17B2, PLA2G4A, SGK1, KRT18, GPNMB, TPD52L1, CRTC3, DMBT1, GNAS, NFATC3, CD320, NSG1, IKZF1, FDXR, MAMLD1, C4BPA, AZU1, RBP1, LGALS4, SST, APOA1, GCNT3,
CKS2, IGFBP5, CADM1, LAMC2, TXNIP, MT1E, SOX17, TGFBR2, HSPB8, MT1H, ATP10B, CEP57, TCEAL2, PSAT1, RPS26, TIMP1, MYLK, PIP5K1B, HMGCS2, RBM34, NMRK1, S100A11, ZBTB16, GOLGA8A, PPP1R16B,
LBH, SASH1, CLCA1, C7, SCNN1A, DDR2, MYRF, HSPA8, CDKN1A, NDE1, GREM1, SCGB2A1, LPAR2, AREG, QSOX1, PALM, CRISP3, TRIB3, CEACAM6, CFI, MT1F, DENND1B, ZG16, TENT5A, NPIPB3,
MBTPS1, BDH2, QPRT, COBL, RAB11FIP1, DAAM2, DEFA6, RAB29, LAPTM4B, LCN2, DAXX, ITM2A, C3, SLC12A2, SERPINA5, STAR, CLDN1, MISP, LYVE1, MT1M, ZC3HAV1, TSC22D3, RNASET2, PFDN4, DDIT4,
CFD, GSTA1, GCH1, DPEP1, PRTN3, HP, ACTG2, UGT2B15, PLEKHB1, ALB, RASSF2, SEMA5A, VAMP8, SLC38A1, CEBPA, CXCL1, CCNG1, GATA6, AMIGO2, TMBIM1, FUCA1, ECM1
